Set: MGS808 Murine age1wk cardiomyocyte Tfr1 KO v WT GSE68745
Species: Mus musculus
Database: Enrichr library SysMyo Muscle Gene Sets
Study: GSE68745
Set type: genes differentially expressed in disease samples or models against controls
Resource: http://sys-myo.rhcloud.com/

Down-regulated or lower (58):
- Abcc1 (ATP-binding cassette, sub-family C member 1)
- As3mt (arsenite methyltransferase)
- Asb5 (ankyrin repeat and SOCs box-containing 5)
- Atf7ip (activating transcription factor 7 interacting protein)
- Atp1a2 (ATPase, Na+/K+ transporting, alpha 2 polypeptide)
- Bex3 (brain expressed X-linked 3)
- Ca3 (carbonic anhydrase 3)
- Cabcoco1 (ciliary associated calcium binding coiled-coil 1)
- Casq1 (calsequestrin 1)
- Ccl12 (C-C motif chemokine ligand 12)
- Cited4 (Cbp/p300-interacting transactivator, with Glu/Asp-rich carboxy-terminal domain, 4)
- Ckmt2 (creatine kinase, mitochondrial 2)
- Clu (clusterin)
- Cmbl (carboxymethylenebutenolidase homolog)
- Cox6b2 (cytochrome c oxidase subunit 6B2)
- Ctf1 (cardiotrophin 1)
- Cubn (cubilin)
- Dhdh (dihydrodiol dehydrogenase)
- Egflam (EGF-like, fibronectin type III and laminin G domains)
- Enkur (enkurin, TRPC channel interacting protein)
- Fgl2 (fibrinogen-like protein 2)
- Frem2 (Fras1 related extracellular matrix protein 2)
- Ftcd (formiminotransferase cyclodeaminase)
- Gclm (glutamate-cysteine ligase, modifier subunit)
- Gm11716 (predicted gene 11716)
- Gm43672
- Gpx7 (glutathione peroxidase 7)
- Gstt2 (glutathione S-transferase, theta 2)
- H6pd (hexose-6-phosphate dehydrogenase (glucose 1-dehydrogenase))
- Htatip2 (HIV-1 Tat interactive protein 2)
- Iah1 (isoamyl acetate-hydrolyzing esterase 1 homolog)
- Ifi27l2a (interferon, alpha-inducible protein 27 like 2A)
- Iigp1 (interferon inducible GTPase 1)
- Il23a (interleukin 23, alpha subunit p19)
- Isyna1 (myo-inositol 1-phosphate synthase A1)
- Kcne1 (potassium voltage-gated channel, Isk-related subfamily, member 1)
- Lnx1 (ligand of numb-protein X 1)
- Myot (myotilin)
- Nfix (nuclear factor I/X)
- Nqo1 (NAD(P)H dehydrogenase, quinone 1)
- Nr2c2ap (nuclear receptor 2C2-associated protein)
- Pak6 (p21 (RAC1) activated kinase 6)
- Pcbd1 (pterin 4 alpha carbinolamine dehydratase/dimerization cofactor of hepatocyte nuclear factor 1 alpha (TCF1) 1)
- Plin3 (perilipin 3)
- Polr1e (polymerase (RNA) I polypeptide E)
- Pyroxd2 (pyridine nucleotide-disulphide oxidoreductase domain 2)
- Qng1 (Q-nucleotide N-glycosylase 1)
- RP23-425N12.2
- Sh3bgr (SH3-binding domain glutamic acid-rich protein)
- Slc36a2 (solute carrier family 36 (proton/amino acid symporter), member 2)
- Slc47a1 (solute carrier family 47, member 1)
- Sorl1 (sortilin-related receptor, LDLR class A repeats-containing)
- Timp1 (tissue inhibitor of metalloproteinase 1)
- Tmem141 (transmembrane protein 141)
- Tmx1 (thioredoxin-related transmembrane protein 1)
- Tnni2 (troponin I, skeletal, fast 2)
- Tomm20l (translocase of outer mitochondrial membrane 20-like)
- Tspyl4 (TSPY-like 4)
